Organism: Homo sapiens
Source: Harmonizome dataset Tahoe Therapeutics Tahoe 100M Perturbation Atlas
Set type: drug perturbation
Association: gene-drug perturbation associations by differential expression of gene following drug perturbation
Measurement: gene expression by RNA-seq

Increased expression (100):
- AKAP12 (A-kinase anchoring protein 12)
- LPP (LIM domain containing preferred translocation partner in lipoma)
- FNDC3B (fibronectin type III domain containing 3B)
- MYH9 (myosin heavy chain 9)
- JMJD1C (jumonji domain containing 1C)
- ANO6 (anoctamin 6)
- AGAP1 (ArfGAP with GTPase domain, ankyrin repeat and PH domain 1)
- SERPINE1 (serpin family E member 1)
- SLTM (SAFB like transcription modulator)
- CDK13 (cyclin dependent kinase 13)
- DOCK5 (dedicator of cytokinesis 5)
- RASSF8 (Ras association domain family member 8)
- GOLGA4 (golgin A4)
- TANC2 (tetratricopeptide repeat, ankyrin repeat and coiled-coil containing 2)
- EEF2 (eukaryotic translation elongation factor 2)
- P4HA1 (prolyl 4-hydroxylase subunit alpha 1)
- HSP90B1 (heat shock protein 90 beta family member 1)
- OGA (O-GlcNAcase)
- PMEPA1 (prostate transmembrane protein, androgen induced 1)
- SMAD3 (SMAD family member 3)
- ASAP1 (ArfGAP with SH3 domain, ankyrin repeat and PH domain 1)
- EZR (ezrin)
- LMO7 (LIM domain 7)
- PHLDB2 (pleckstrin homology like domain family B member 2)
- KMT2E (lysine methyltransferase 2E (inactive))
- HSP90AB1 (heat shock protein 90 alpha family class B member 1)
- KMT2C (lysine methyltransferase 2C)
- FN1 (fibronectin 1)
- FAT1 (FAT atypical cadherin 1)
- SND1 (staphylococcal nuclease and tudor domain containing 1)
- MACF1 (microtubule actin crosslinking factor 1)
- IGF2BP2 (insulin like growth factor 2 mRNA binding protein 2)
- RBM39 (RNA binding motif protein 39)
- SEMA3A (semaphorin 3A)
- ZSWIM6 (zinc finger SWIM-type containing 6)
- PTK2 (protein tyrosine kinase 2)
- DSCAM (DS cell adhesion molecule)
- FNIP1 (folliculin interacting protein 1)
- RABGEF1 (RAB guanine nucleotide exchange factor 1)
- PGK1 (phosphoglycerate kinase 1)
- AKAP9 (A-kinase anchoring protein 9)
- RPS3 (ribosomal protein S3)
- LDHA (lactate dehydrogenase A)
- FBXO11 (F-box protein 11)
- RPS8 (ribosomal protein S8)
- ZNF292 (zinc finger protein 292)
- IMMP2L (inner mitochondrial membrane peptidase subunit 2)
- PCBP2 (poly(rC) binding protein 2)
- ENO1 (enolase 1)
- FTH1 (ferritin heavy chain 1)
- GLS2 (glutaminase 2)
- EIF1 (eukaryotic translation initiation factor 1)
- NIPBL (NIPBL cohesin loading factor)
- CANX (calnexin)
- RPL35A (ribosomal protein L35a)
- POTEF (POTE ankyrin domain family member F)
- RAD51B (RAD51 paralog B)
- GOLGB1 (golgin B1)
- HIVEP2 (HIVEP zinc finger 2)
- RPS17 (ribosomal protein S17)
- ARID4B (AT-rich interaction domain 4B)
- SETD5 (SET domain containing 5)
- KANSL1 (KAT8 regulatory NSL complex subunit 1)
- MYO9A (myosin IXA)
- DCBLD2 (discoidin, CUB and LCCL domain containing 2)
- HNRNPC (heterogeneous nuclear ribonucleoprotein C)
- KMT2A (lysine methyltransferase 2A)
- SYAP1 (synapse associated protein 1)
- KTN1 (kinectin 1)
- SQSTM1 (sequestosome 1)
- SMG1 (SMG1 nonsense mediated mRNA decay associated PI3K related kinase)
- NPM1 (nucleophosmin 1)
- PRRC2C (proline rich coiled-coil 2C)
- TTC3 (tetratricopeptide repeat domain 3)
- SAMD4A (sterile alpha motif domain containing 4A)
- HERC4 (HECT and RLD domain containing E3 ubiquitin protein ligase 4)
- DOCK4 (dedicator of cytokinesis 4)
- ZBTB20 (zinc finger and BTB domain containing 20)
- ANKRD11 (ankyrin repeat domain 11)
- HSPA5 (heat shock protein family A (Hsp70) member 5)
- RUNX1 (RUNX family transcription factor 1)
- ZFAND3 (zinc finger AN1-type containing 3)
- NUFIP2 (nuclear FMR1 interacting protein 2)
- ELL2 (elongation factor for RNA polymerase II 2)
- PKM (pyruvate kinase M1/2)
- ANKRD12 (ankyrin repeat domain 12)
- HSPD1 (heat shock protein family D (Hsp60) member 1)
- PDE4D (phosphodiesterase 4D)
- AFDN (afadin, adherens junction formation factor)
- TPM4 (tropomyosin 4)
- GPRC5A (G protein-coupled receptor class C group 5 member A)
- VMP1 (vacuole membrane protein 1)
- CSNK1A1 (casein kinase 1 alpha 1)
- VCL (vinculin)
- ASH1L (ASH1 like histone lysine methyltransferase)
- ATXN1 (ataxin 1)
- KIAA1217 (KIAA1217)
- MYCBP2 (MYC binding protein 2)
- CD55 (CD55 molecule (Cromer blood group))
- TBC1D22A (TBC1 domain family member 22A)

Decreased expression (98):
GAPDH, PDE10A, RORA, EFNA5, PSD3, EXT1, PTPRM, ROBO1, SGIP1, CDH13, ADARB2, RPS19, HSP90AA1, NDRG1, MT2A, GRIK1, GPC6, FGF14, NAV2, STC1, PCBP3, CXCL8, RPS25, ERO1A, DIAPH2,
SEC31A, TIMP3, SMYD3, NAMPT, PCCA, RPS27A, NKD1, PTMA, RPL23, MORF4L2, PLOD2, CTNNA1, ROBO2, NALF1, PRKCA, RPS23, MBNL2, RPLP1, RBMS3, NCOR1, NSMCE2, RAP1B, SIPA1L3, TRIO, HMGA2,
TPT1, RPS12, EGFR, UBE2E2, PTPRN2, AHNAK, PUM2, MED13L, NPAS2, COG5, ARHGAP32, ERRFI1, RPS29, RIOK3, TXNRD1, DST, PABPC1, RPL37A, TMSB10, BPTF, NHSL1, PARD3, IGF2, VIM, AKAP13,
RPS6, ZNF638, MAML2, PTPN12, ZMYND8, ARL15, BNIP3L, METTL15, STAG2, COL5A1, PITPNC1, MCL1, RPL34, CUX1, RPL26, B2M, ERC2, LAMB3, ANXA2, NAP1L1, GBE1, RNF149, NFAT5

Set: Salicylic acid_NCI-H596
Salicylic acid perturbation in NCI-H596 cell line (Tahoe Therapeutics)
